Set: octopamine-5050
Species: Homo sapiens
Database: Harmonizome dataset CMAP Signatures of Differentially Expressed Genes for Small Molecules
Set type: small molecule perturbation
Association: gene-small molecule associations by differential expression of gene following small molecule perturbation
Measurement: gene expression by microarray

Increased expression (100):
PLCD1, MYO9B, PPARD, HSF2BP, MFAP3L, CNNM2, MLX, FAT4, GPR157, PRELID3A, ZNF155, ASB1, MAPKAPK2, C1orf159, RND1, CEP41, LIMK2, FAM131B, CHRNB3, C1orf116, H6PD, NRF1, MMP11, OASL, PIK3R3,
DGKA, MCTP2, RPS14, GRAMD1B, GK3, PLPPR1, APOE, RNF122, ZNF74, PER1, TNPO2, GRIK5, PRKAR1B, PSMB9, MYL10, RUNX1, ZMIZ2, ARG1, ONECUT2, CCNO, HEATR6, SLC16A7, EGFR, PPARA, ZNF710,
ADARB1, PDGFA, KCTD14, RGS10, CES3, HDAC11, HIPK3, ITPR1, SCARB1, OAZ3, HGF, CLBA1, TAF1C, ALOX12P2, PMCHL1, DNAJA4, ACBD4, TSFM, KLHL22, APAF1, ZNF528, SPATA6, SLC22A14, DMBT1, FDPS,
FAS, TM4SF5, TBX1, SMYD2, ANGEL2, DENND2A, PGAP3, TFAP2C, GGA2, ZNF500, LGALS4, NR2F6, ZBTB20, SYT17, AIF1, CYLC1, DTX3, GABRB2, TBC1D22A, ESRRG, GLYR1, ITGB5, ZNF516, CLCN7, CCDC85B

Decreased expression (97):
IFT54, EXOSC1, TOR4A, MRNIP, MXD3, ARHGAP24, PAQR6, ZNF652, SULT1B1, ZNF446, PMCH, CD79B, ZBTB6, CBX4, MT1M, NEAT1, ZFHX3, DUSP8, TMEM212, ZNF669, H3C1, H2AC17, SNHG20, KIF5C, PLEKHG6,
KANSL3, GPC3, MYL12A, SLC18A2, CDKAL1, MYO1D, MAP3K20, ALPK1, C22orf46P, GTF2A1, EEF2KMT, GPR3, KCNMB3, WNT7A, PDK4, FRS3, MFGE8, STEAP4, IGFLR1, BIK, ZSCAN2, ETS1, MACF1, C1QTNF1, PRSS53,
DDX6, RELB, LATS1, CSF1R, APLP1, EPB41L5, MBL1P, SCARA3, MAP3K2, CDKL3, TEP1, MED31, SCGB2A2, H2AJ, DSPP, CLIC3, SMAD7, SIRT2, OSBP2, BAHCC1, ANXA10, REM1, KLHL3, H2AC13, ATF7IP2,
TRMT9B, RAC3, IL20RA, PDE6C, KLF13, ISYNA1, MGP, ZNF37BP, JMJD4, ZNF639, HROB, CYP2R1, H3C8, LOC100127972, B3GALT4, CLEC2B, SP1, CNN1, ZNF391, OR2F1, KLHL28, SLC9A2
